Set: CPC006 MCF7 24H-BRD-K05649647-20.0
Species: Homo sapiens
Database: Enrichr library LINCS L1000 Chem Pert
Set type: genes differentially expressed after treatment with a drug or compound
Resource: https://clue.io/

Up-regulated or higher (27):
- ALDH3B1 (aldehyde dehydrogenase 3 family member B1)
- ITCH (itchy E3 ubiquitin protein ligase)
- IL6ST (interleukin 6 cytokine family signal transducer)
- AOX1 (aldehyde oxidase 1)
- PLPBP (pyridoxal phosphate binding protein)
- SRC (SRC proto-oncogene, non-receptor tyrosine kinase)
- CCDC15 (coiled-coil domain containing 15)
- ASRGL1 (asparaginase and isoaspartyl peptidase 1)
- GPD2 (glycerol-3-phosphate dehydrogenase 2)
- ADCYAP1 (adenylate cyclase activating polypeptide 1)
- ARID4B (AT-rich interaction domain 4B)
- RFX1 (regulatory factor X1)
- CRTAP (cartilage associated protein)
- FUBP1 (far upstream element binding protein 1)
- MAPRE3 (microtubule associated protein RP/EB family member 3)
- SLC38A7 (solute carrier family 38 member 7)
- PPP2R5D (protein phosphatase 2 regulatory subunit B'delta)
- MTCL1 (microtubule crosslinking factor 1)
- YME1L1 (YME1 like 1 ATPase)
- ADH5 (alcohol dehydrogenase 5 (class III), chi polypeptide)
- RPA2 (replication protein A2)
- AQP1 (aquaporin 1 (Colton blood group))
- EPN2 (epsin 2)
- INTS9 (integrator complex subunit 9)
- TBC1D1 (TBC1 domain family member 1)
- SLC27A3 (solute carrier family 27 member 3)
- ADCY9 (adenylate cyclase 9)

Down-regulated or lower (2):
- GORASP2 (golgi reassembly stacking protein 2)
- CAMSAP1 (calmodulin regulated spectrin associated protein 1)
